# MDL-29951

Organism: Homo sapiens
Source: Enrichr library LINCS L1000 Chem Pert Consensus Sigs
Set type: genes differentially expressed after treatment with a drug or compound
Resource: https://maayanlab.cloud/sigcom-lincs/#/Download

Up-regulated or higher (245):
FRZB, ATP2B4, MAEA, ENC1, NPY1R, PPA2, PRDX2, LPAR2, ASRGL1, HNRNPH2, HSD17B2, EML3, TAF4, CDK19, FRY, LAMP5, EDN1, LGALS1, SPP1, TRIM28, FKBP1A, EZH2, RHOA, NT5DC2, ZW10,
SEC23A, NPTX2, SMPDL3A, CCNG2, GCLM, IGHMBP2, PSMD2, TPSB2, HMGB3, ITGA4, ENG, BAG2, LEPR, KANK1, ADAMTS1, GRSF1, MEIS2, SLC4A2, HOXA11, AKR1C1, PALLD, CA2, TST, TLE4, GHR,
SH3GL3, WNT5A, CEP76, TMEM158, CD200, KMO, CDC20, KRAS, GRAMD4, ALDH3A2, CLEC10A, CASP3, SNCA, ICMT, TYMS, HP, C1R, AKT1, BCHE, GEM, PCGF3, FEZ1, KIF20A, GNLY, UBE2S,
LTF, NPY, SPON2, DCT, RNF6, NXN, MPPED2, ZNF318, TNC, YTHDF1, MBOAT7, HES1, EDRF1, NUDT11, ATP5MG, TAC1, ITGB4, PIEZO1, CP, MYD88, WASF1, PLCB1, ATP10D, TSPAN13, MAGED1,
CHST2, ESR1, OSR2, SNCAIP, GCLC, AMIGO2, DDX47, IGFBP2, XYLT1, NPTN, MPC2, TSPAN5, GRIA2, PPM1D, KPNA2, CD53, SMAD7, LDHB, NLRP2, EXT1, LDB2, SCGB1D2, GAS7, AKR1C2, DLD,
TGFBI, LIPG, COPS7A, CCDC88A, CLIP3, KLK11, RBP1, SCD5, PCNA, ARHGDIB, MAGEB2, KRT17, IKZF1, COG2, PLAT, EFNB2, KRT7, GPR88, CMTM6, E2F2, TPSAB1, CCNB2, CDH6, AKR1B10, FASTKD1,
SSBP2, STK26, CDH3, OPN3, ACSL1, KRT15, SFTPB, CLTB, TIGAR, RNPEP, LDHA, TMEM131L, REV3L, S100A9, CHERP, ADGRA3, CD38, STRAP, PLK1, PDE4A, UBE3C, ASS1, PLK2, CHI3L1, LAMC1,
SST, DCK, SCAF4, GZMB, EPHB6, PTTG1, ETNK1, C1D, KLK5, RNF19B, ZC3H11A, LGR5, KRT19, DDX11, FASTKD5, SMTN, ZNF22, SFRP1, GTF2A2, ABCA8, PIGG, SLC25A14, ADA, PRKCB, S100A8,
CTSV, HSD11B1, ATP5MF, LYN, TFRC, SPON1, KLK8, LY6E, NNMT, GADD45A, RUFY3, TOP2A, PFKM, MMP1, UBA1, ADH5, MMD, SERPINB9, RBM15B, FAM3C, SOX17, CHI3L2, NOTCH1, MET, NAMPT,
AMD1, HMGN3, PKM, CCDC86, PSMD3, DNM1L, SMC1A, CPB1, SLPI, SS18L1, MARCKSL1, CAPZA2, VCAM1, RTN2, SPEN, GLDC, MEST, CTPS1, CRYBG1, KAZN

Down-regulated or lower (247):
ABHD2, ABLIM1, ACOT9, ADAM28, ALCAM, ALDH3B1, ALDH5A1, ALDH7A1, ANG, ANO10, AP1S2, ARG2, ARMCX2, ARRB2, ASPN, ATF3, ATRAID, BAG3, BANK1, BBX, BEX3, BIRC3, BLNK, BPIFA1, BTG1,
BTK, C5AR1, CARMIL1, CAST, CCL5, CD27, CD36, CD52, CD93, CDC42SE1, CDKN1A, CDKN1B, CEACAM6, CEMIP, CES2, CFDP1, CFLAR, CHD1, CHGB, CIRBP, CLC, CLEC7A, COL11A1, COL2A1, CPE,
CRABP1, CREB3L2, CRELD2, CRIP1, CSGALNACT1, CXCL2, CXCL3, CYBB, CYP4B1, CYTIP, DAP, DAZAP2, DCLRE1C, DCTPP1, DDIT4, DDX42, DHRS9, DMAC2L, DNAJC12, DNPH1, DOP1B, DPYSL3, EBP, EDNRA, EIF1AY,
EIF2S3, EIF4EBP1, EIF5, EIF5A, EML4, ENPP1, EPCAM, EPHA3, ERAP1, EREG, ESD, F5, FABP4, FCGBP, FGFR1, FKBP5, FOXN3, FYCO1, FZD7, GIMAP4, GLUL, GMDS, GOLM1, GP1BA, GPC3,
GPR183, GRB7, HACD3, HERPUD1, HLA-DRA, HMOX1, HSPA6, HSPD1, ICA1, IFIT1, IFRD2, IMPDH2, INHBE, IQCK, IRS2, ISG20, ITGA2B, KCTD12, KDM5A, KDM5D, KDSR, KIF5C, KLF2, KLF6, KLF9,
LAMP3, LAPTM5, LMCD1, LRRC15, LTB, MAFB, MAP7, MARCKS, MB, MCF2L, METRN, MLF1, MPO, MT1F, MT1G, MT1H, MT1HL1, MT1X, MT2A, MUC5AC, MXI1, NANS, NAV2, NDFIP1, NEBL,
NFIB, NME4, NOLC1, NPDC1, NPL, NR4A2, NUPR1, OAS1, OGA, OLR1, PCSK1N, PDCD4, PDIA3, PEG10, PF4, PIK3IP1, PJA2, PLBD1, PLEKHB1, PLP2, PPOX, PRDX4, PTPRK, RASA4, RBKS,
RELN, RFC2, RGCC, RGS1, RIPK2, RMND1, RNASE6, ROBO1, RPS4Y1, RRAD, RRP12, RSL1D1, SARAF, SAT1, SDC2, SELE, SELENOP, SEMA5A, SERPINE1, SGCE, SIRT3, SKAP2, SLC17A5, SLC22A4, SLC2A3,
SLC2A5, SLC7A7, SMAD3, SMAP1, SMCO4, SORL1, SPARC, SPINK1, SPOCK2, SRPRB, SSR3, STATH, STK39, STN1, STXBP2, SULT1C2, TARBP1, TBXA2R, TCEAL9, TENT5A, THAP11, TIMM22, TLR4, TMC5, TMEM47,
TNFAIP3, TP53, TREM1, TSC22D3, TSPAN1, TSPAN3, TSPO, TUBB2A, TUBB2B, TWIST1, UBR7, UTP14A, VCAN, VNN1, WDR7, WFDC1, ZBTB16, ZMYND8, ZNF331, ZNF395, ZNF652, ZNF91
